Set: BD-70-PH02_0.1uM
Species: Homo sapiens
Database: Harmonizome dataset NIBR DRUG-seq U2OS MoA Box Gene Expression Profiles
Description: Dose=0.1uM (Novartis)
Set type: drug perturbation
Association: gene-drug perturbation associations by differential expression of gene following drug perturbation
Measurement: gene expression by RNA-seq

Increased expression (8):
ARHGEF39, TRIM56, MCM4, C19orf33, RHOG, PPDPF, PHPT1, PLCB3
